Modules of co-essential genes from genome-wide CRISPR screens of cancer cell lines (Wainberg and others, 2021)
Organism: Homo sapiens

Module 1720 (enriched for positive regulation of smoothened signaling pathway): B3GNT7, C2orf57, COPS7B, IHH, ITM2C, MOGAT1, NPPC, OR6B3, SLC11A1, SLC4A3, SPHKAP, STK36, TMBIM1, WNT10A
Module 1721 (enriched for positive regulation of smooth muscle cell proliferation): AIF1, C6orf48, GRHL3, RCAN3, S1PR1, STPG1, TAP2, UBD
Module 1722 (enriched for establishment of mitotic spindle orientation): BDKRB1, FAM73B, NDE1, PAFAH1B2, STRADB
Module 1723 (enriched for metallocarboxypeptidase activity): ACTR3B, AGBL3, ARHGEF35, ARHGEF5, CHPF2, CLEC2L, CPA1, CTAGE4, EPHB6, FAM115C, FLNC, KDM7A, LRGUK, OR9A2, PRSS1, PRSS37, RAB19, SLC37A3, STRIP2, TAS2R38, TAS2R60, THAP5, TRPV5, ZNF783, ZNF862
Module 1724: D2HGDH, KL, N4BP2L1, NEU4, PACS2, RMDN1, SMAD9, STK32C, STRN
Module 1725: ADM5, ALDH16A1, C19orf73, C5AR1, C5AR2, CA11, CALM3, CBLC, CCDC114, CCDC61, CCDC9, CGB2, CGB5, COX6B2, CRX, CYTH2, DACT3, DBP, DHDH, DKKL1, DMRTC2, ELSPBP1, EML2, FAM83E, FCGRT, FGF21, FKRP, FLT3LG, FOSB, FOXA3, FUT1, GNG8, GPR32, GRIN2D, IGFL1, IL4I1, KCNJ14, KPTN, LIPE, MEIS3, MYBPC2, MYH14, MYPOP, NPAS1, NTF4, NTN5, OPA3, PGLYRP1, PLA2G4C, PNMAL1, PNMAL2, PPFIA3, PPP5C, PTGIR, PTOV1, PTPRH, QPCTL, RSPH6A, SHISA7, SLC17A7, SLC1A5, SLC8A2, SPACA4, SPHK2, STRN4, SULT2A1, SULT2B1, SYNGR4, TEAD2, TMEM143, TMEM160, TPRX1, TSKS, TULP2, VSTM1, ZNF155, ZNF45
Module 1726 (enriched for negative regulation of smoothened signaling pathway): ME3, OR7G2, SERPINE2, STXBP5, THNSL2
Module 1727: CD34, CTSE, HHAT, LRRC31, PAQR9, SWAP70, TIGIT, TMEM206, ZBED2
Module 1728 (enriched for female pregnancy): ADIPOR2, BCL2, IRF8, MEF2D, SYDE1, ZBTB2, ZFP64
Module 1729: DMRT3, EPB41L4B, FZD1, PM20D2, SDC3, SYDE2
Module 1730 (enriched for response to electrical stimulus): CCAR1, HNRNPD, KIAA0355, MATR3, PRRC2A, SYNE1
Module 1731: C12orf74, SPAM1, STRA8, SYNJ2, TAS2R41, TMPRSS11A, WISP3
Module 1732 (enriched for transcription initiation from RNA polymerase I promoter): CD3EAP, POLR1A, POLR1B, POLR1E, PWP1, RPF2, TAF1A, TAF1B, TAF1C, TAF1D, TCOF1, TMEM82, TOP1, ZNRD1
Module 1733 (enriched for cholesterol efflux): ABCG4, ADAMTS15, ADAMTS8, APOA1, BACE1, BLID, C11orf45, C11orf88, CCDC153, CLDN25, DSCAML1, FOXR1, FXYD6, GRIK4, IGSF9B, KCNJ1, MFRP, MPZL3, NLRX1, OAF, PANX3, PDZD3, PVRL1, TAGLN, TECTA, THYN1, TMEM136, UBASH3B, UPK2
Module 1734 (enriched for positive regulation of excitatory postsynaptic potential): ACAP3, AGRN, AGTRAP, ANKRD65, ARHGEF16, C1orf159, C1orf86, CALML6, CCNL2, DVL1, FAM132A, GABRD, H6PD, HES2, HES4, ISG15, KLHL17, LRRC47, MIB2, MORN1, PANK4, PARK7, PLEKHG5, PRKCZ, SAMD11, SCNN1D, SDF4, SMIM1, TAS1R1, TMEM52, TMEM88B, TNFRSF14, TNFRSF25, TNFRSF4, UTS2
Module 1735: ERP27, PIEZO1, PKD2L2, RCN2, TAS2R10, TIMD4, TNFRSF11A
Module 1736: CEACAM6, KDELR1, OR9Q2, RNF141, SP140L, TAS2R4
Module 1737 (enriched for metallocarboxypeptidase activity): ABCF2, AGBL3, ARHGEF5, CHPF2, CPA1, CPED1, CRYGN, CTAGE4, DENND2A, HTR5A, PDIA4, PRSS37, TAS2R40, TAS2R60, TMEM176B, ZNF212, ZNF398, ZNF425, ZNF467, ZNF775, ZNF777, ZNF783, ZNF862
Module 1738 (enriched for negative regulation of endothelial cell proliferation): ANKRD7, ARF5, ASZ1, AZGP1, C7orf61, CAV1, CAV2, CFTR, CLDN15, CNPY4, CPA1, CPED1, FBXO24, FOXP2, FSCN3, GRM8, HBP1, IFRD1, IFT22, IMMP2L, KCND2, LAMB1, LRRN3, MDFIC, MOGAT3, NAPEPLD, PPP1R3A, RNF148, SLC26A5, ST7, TES, THAP5, TSPAN12, WNT16, WNT2, ZNF277
Module 1739 (enriched for threonine-type endopeptidase activity): PHLDA2, TASP1, TIMM10B, TMEM161B
Module 1740 (enriched for 4 iron, 4 sulfur cluster binding): C19orf52, CIAO1, CIAPIN1, FAM96B, GLRX3, HSCB, IREB2, LYRM4, MMS19, NCOA4, NDOR1, NUBP2, RTCB, SOD1, TAX1BP1, TIMM10, TIMM9
Module 1741: ANKRD65, C1orf233, FNIP2, MIEN1, OR3A2, PLOD1, TBC1D9
Module 1742 (enriched for cholesterol efflux): ABCG4, ADAMTS8, APOA1, BACE1, BLID, C11orf45, C11orf88, CCDC153, CLDN25, CRYAB, DSCAML1, FOXR1, GRIK4, IGSF9B, MFRP, MPZL2, MPZL3, NLRX1, OAF, OR6X1, PANX3, PDZD3, PHLDB1, PVRL1, TBCEL, TECTA, THYN1, TMEM136, UBASH3B, UPK2
Module 1743: ARGLU1, CFAP20, FNBP4, INTS12, NKTR, SFSWAP, TCERG1
Module 1744 (enriched for cholesterol efflux): ABCG4, ADAMTS15, ADAMTS8, APOA1, BACE1, BLID, C11orf45, C11orf87, C11orf88, C1QTNF5, CCDC153, CLDN25, CRYAB, DSCAML1, ETS1, FOXR1, GRIK4, IGSF9B, MFRP, MPZL2, MPZL3, OAF, PDZD3, PHLDB1, PVRL1, TECTA, THYN1, TMEM136, UBASH3B, UPK2
Module 1745 (enriched for negative regulation of cell cycle): KCNMB4, LILRB1, PTGS2, SPATA32, SPINT2, TCF7
Module 1746 (enriched for embryonic forelimb morphogenesis): ACACB, ACADS, ALDH1L2, ANKRD13A, C12orf43, CCDC38, CCDC60, CCDC63, CUX2, DAO, EID3, FAM109A, FAM71C, HVCN1, MPHOSPH9, NOS1, OAS1, OASL, RFX4, RITA1, TBX3, TBX5, TCP11L2, TMEM116, TMEM119, TMEM263, UBE3B, ZNF664
Module 1747 (enriched for positive regulation of cardiac muscle cell proliferation): C5orf15, CCNH, SIPA1L3, SLC25A46, TBX5, TDO2
Module 1748 (enriched for positive regulation of protein serine/threonine kinase activity): BRAT1, GNB1L, PPP2CA, TELO2, TRRAP, TTI1, TTI2, WDR73
Module 1749: ADRA2B, C19orf35, C2orf40, EVX2, FAM178B, FAM83G, TESC
Module 1750: APOBEC3F, CCDC91, LDB1, MB, TFPI, TLR1, ZNF732
Module 1751 (enriched for positive regulation of cell cycle arrest): CLRN2, HS3ST4, MATK, NUDT19, RILP, RNF112, TGFB1
Module 1752 (enriched for regulation of microtubule cytoskeleton organization): CBX8, CEP70, HIST1H2BA, OR51L1, THADA, TMEM18
Module 1753 (enriched for proteasome core complex): E4F1, FBXO7, PSMB5, PSMB6, PSMB7, THAP1, THAP11
Module 1754: CCDC61, DBN1, E2F4, PMM1, THAP4, TMEM14C, TTC12
Module 1755 (enriched for response to lipopolysaccharide): AIDA, CHST12, LTB4R, REN, THSD7A, TIMP4, TWISTNB
Module 1756 (enriched for tRNA methylation): CHD1, HSF2, OR1L4, THUMPD3
Module 1757 (enriched for Wnt-protein binding): AAED1, ALDH1A1, C9orf135, CKS2, CNTNAP3, COL15A1, DIRAS2, FAM189A2, FBP1, FBP2, FOXB2, GCNT1, GNA14, MSANTD3, MUSK, NFIL3, NXNL2, OSTF1, PCSK5, PHF2, PSAT1, PTGS1, ROR2, S1PR3, SHC3, SLC28A3, TJP2, ZNF782
Module 1758 (enriched for beta-catenin-TCF complex assembly): HERPUD1, RERE, TLE1, TLE3, TLE4, UBE2E3, ZNF608, ZNF609
Module 1759: ADD1, ADRA2C, APBB2, C4orf6, CD38, CRMP1, DOK7, EVC2, FGFBP2, FGFRL1, GRK4, HGFAC, KCNIP4, LDB2, LGI2, LRPAP1, MAN2B2, MFSD10, MFSD7, MRFAP1, MRFAP1L1, MXD4, MYL5, NAT8L, PDE6B, POLN, PPP2R2C, QDPR, RNF212, S100P, SH3BP2, SH3TC1, SLC26A1, SLC34A2, SORCS2, TBC1D19, TLR6, TMEM129, TMEM175, TNIP2, TRMT44, UVSSA, WDR19, ZCCHC4, ZFYVE28
